Organism: Homo sapiens
Source: BioGRID ORCS
Library: CRISPRn (Hundley, 2021) (CRISPRn, knockout, Cas9)
Format: Pool, positive and negative selection
Genes scored: 697
Analysis: Log2 Fold Change (L2FC)
Hit criterion: Score.1 (Log2FC) <= -0.3 AND Score.2 (p-Value) <= 0.01 OR Score.1 (Log2FC) >= 0.3 AND Score.2 (p-Value) <= 0.01
Study: Hundley FV (2021), PMID 33539788

Hits (11):
- SYVN1 (synoviolin 1): Log2FC -0.393
- FBXW7 (F-box and WD repeat domain containing 7): Log2FC -0.365
- BIRC6 (baculoviral IAP repeat containing 6): Log2FC -0.334
- CNOT4 (CCR4-NOT transcription complex subunit 4): Log2FC -0.321
- FANCL (FA complementation group L): Log2FC -0.307
- CUL3 (cullin 3): Log2FC -0.303
- TRIM71 (tripartite motif containing 71): Log2FC -0.301
- ZBTB7A (zinc finger and BTB domain containing 7A): Log2FC 0.331
- SKP2 (S-phase kinase associated protein 2): Log2FC 0.402
- ZBTB14 (zinc finger and BTB domain containing 14): Log2FC 0.428
- RNF20 (ring finger protein 20): Log2FC 0.469

Screen: Increased/decreased drug resistance in HAP-1, Dichloroacetic acid (DCA) 7.5 mM
The authors screened for human ubiquitin pathway genes, including 629 E3 ubiquitin ligases and 56 deubiquitinating enzymes (DUBs), whose knockout led to increased resistance to the specified drug (positive log2fc) or increased sensitivity to the drug (negative log2fc).|Biological process: Metabolism
Cells: HAP-1 (Chronic Myelogenous Leukemia Cell Line)
Setup: Drug Exposure, 8 Days, Dichloroacetic acid (DCA) 7.5 mM
Phenotype: response to chemicals
